Organism: Homo sapiens
Source: Enrichr library RummaGEO DrugPerturbations 2025
Set type: genes differentially expressed after treatment with a drug or compound
Resource: https://rummageo.com/

Up-regulated or higher (789):
A4GALT, AADAC, AADACL2, ABCA1, ABCA10, ABCC9, ABHD15, ABTB1, ACE, ACE2, ACKR2, ACTN4, ACY3, ADAMTS14, ADAMTS20, ADAMTS3, ADAMTSL4, ADGRF4, ADGRG5, ADRA1B, ADRA2B, AFAP1L1, AKNA, AKR1B1, AKR1B15,
ALDH1A3, ALDH3B1, ALOXE3, ALPK3, ALPL, ALPP, ALS2CL, AMZ1, ANK1, ANKDD1B, ANKRD1, ANO1, ANPEP, ANXA1, ANXA8L1, APOBEC3C, APOD, APOE, APOL4, AQP3, AQP7, ARAP3, ARHGAP23, ARHGAP27, ARHGAP40,
ARHGDIB, ARHGEF4, ARID5A, ARL11, ARL14, ARMCX4, ARMH1, ARPIN-AP3S2, AS3MT, ASGR2, ASIC3, ATAD3C, ATG9B, ATP6V1B1, ATP6V1C2, ATP6V1G1, ATXN3L, B4GALNT3, BATF2, BCAS1, BCL10, BCL2L10, BCL6B, BGN, BICDL2,
BICRA, BIN1, BMP2, BOK, BTBD19, BTG2, BUB1B-PAK6, C11orf86, C11orf96, C12orf56, C19orf33, C1orf74, C1R, C2CD2, C4orf51, CA9, CABP5, CADPS, CALML5, CAPN12, CAPN2, CASP14, CCDC136, CCDC146, CCDC191,
CCDC88B, CCDC89, CCL15, CCL28, CCL5, CCN4, CD163L1, CD19, CDC42EP3, CDCP1, CDH23, CDO1, CDR2, CDSN, CEBPB, CFAP53, CFAP91, CFAP92, CGB8, CHGA, CHRM4, CHST13, CHST3, CIB2, CIB4,
CIMAP3, CLCF1, CLEC2L, CLIC3, CLSTN1, CMTM7, CNGA1, CNGB1, CNN2, CNN3, CNTFR, CNTN5, COL11A1, COL16A1, COL21A1, COL28A1, COX8C, COXFA4L3, CPNE7, CPZ, CRACDL, CREB3L1, CRH, CRHR1, CSAG1,
CSF1, CSF2RB, CSH2, CSPG4, CSTB, CT45A1, CT45A10, CT45A5, CT45A8, CTAG2, CXCL10, CXCL16, CXCL17, CXXC5, CYP11A1, CYP2C8, CYP4F8, CYP8B1, DCAF4L1, DCLK2, DDO, DGKA, DGKI, DGLUCY, DHRS11,
DHRS2, DHX58, DLEC1, DLK2, DLX5, DMRTB1, DNALI1, DNER, DNM1, DOCK10, DOK4, DPP4, DRICH1, DSG1, DUSP9, ECHDC2, ECM1, EDA2R, EDN2, EFCC1, EFHD1, EFHD2, EGFL7, EHD2, ELAPOR2,
ELOVL3, ENC1, ENG, ENTPD2, EPHA2, ERICH1, ERP27, ERVW-1, ESPN, ETV7, EZHIP, F2RL1, F3, FABP5, FABP7, FAM133A, FAM25G, FBLN1, FBLN2, FBXO2, FCHO1, FER1L6, FGD2, FGD3, FGF17,
FGFBP1, FILIP1, FILIP1L, FLVCR2, FOXI1, FOXN1, FOXN4, FOXO6, FSTL1, FTHL17, FTL, FUOM, FURIN, FUT3, FXYD3, FXYD4, FXYD5, GABRA3, GABRE, GABRP, GABRR1, GAD1, GADD45A, GAGE12C, GAGE12D,
GAGE12F, GAGE12G, GAGE12H, GAGE12J, GAGE13, GAGE2A, GAGE2E, GALM, GAS6, GBA3, GBGT1, GDF6, GDPD1, GDPD5, GGTLC2, GJB3, GJB5, GJB7, GJD3, GLI2, GLMN, GNA15, GNAO1, GNGT2, GP5,
GPNMB, GPR17, GPR50, GPR78, GPRC5A, GPRIN2, GPSM3, GRHL3, GRIN2D, GSN, GSTP1, GTSF1, H1-1, HAP1, HCLS1, HDAC7, HERC4, HES2, HIP1R, HKDC1, HORMAD1, HOXD10, HOXD11, HR, HSD17B1,
HSD17B14, HSPA2, HSPA6, HSPB3, HSPB8, IFI27, IFI27L2, IFITM3, IFNB1, IFNGR2, IFT25, IGF2BP3, IGFBP3, IGFBP4, IGSF8, IL12A, IL1R2, IL20, IL23A, IL32, INA, INAVA, INPP1, INPP5D, INSL4,
INSR, IP6K3, IRAK2, IRF6, IRX2, ITM2C, ITPKC, JAG1, JDP2, JPH2, KANK4, KAZN, KCNG1, KCNK15, KCNK3, KCNK5, KCNK6, KCTD4, KDM6B, KIF17, KIF20B, KIF21B, KIFC3, KIRREL1, KIRREL2,
KL, KLF4, KLF7, KLHDC7B, KLHDC8B, KLK4, KLK6, KPNA7, KRABD1, KRT12, KRT14, KRT15, KRT17, KRT19, KRT23, KRT28, KRT38, KRT4, KRT5, KRT7, KRT71, KRT72, KRT79, KRT9, KRTAP4-1,
KRTAP4-8, KRTAP5-1, LARGE2, LCAT, LFNG, LGR6, LHFPL3, LIF, LIMS2, LIN28B, LIPN, LPAR5, LRP12, LRRN2, LY6G6C, LYPD3, LYPD5, MACC1, MAGEA1, MAGEA12, MAGEA2, MAGEA3, MAGEA4, MAGEA6, MAGEA8,
MAGEA9, MAGEA9B, MALL, MAPK10, MATN3, MDFI, MDFIC, MDK, MEAK7, MEGF6, MEIS1, MESP2, METRNL, MGLL, MICAL1, MICOS10-NBL1, MIMS2, MINDY4, MINK1, MKRN3, MMACHC, MMP19, MMP24OS, MMP28, MPG,
MRC2, MST1R, MT1A, MUC13, MUC15, MUC16, MUC2, MUC4, MUC5AC, MUC6, MXRA5, MXRA7, MYCL, MYD88, MYL9, MYO18B, MYO7A, MYRF, NABP1, NANOS3, NCAPG, NCCRP1, NCOA7, NEFH, NEURL3,
NFKBIA, NHLH2, NKX2-5, NLRP1, NLRP2, NLRX1, NMNAT2, NOG, NOTCH1, NPAS4, NR2F2, NRG2, NRK, NRXN2, NTF4, NXPH2, OASL, OLFML2A, ORM1, ORM2, OSBPL5, OVOL1, OXCT2, PAGE2, PAGE5,
PALM2AKAP2, PAQR7, PASD1, PCDHA4, PCDHGA10, PCDHGB4, PCED1B, PCK1, PCLO, PCP4L1, PCSK1N, PCSK9, PDE4A, PEG3, PGF, PHLDA3, PHYHIPL, PIEZO1, PIWIL2, PKHD1, PKP1, PLA2G2F, PLAG1, PLAT, PLAU,
PLCE1, PLEC, PLEK2, PLEKHA4, PLEKHA6, PLEKHG1, PLEKHG4, PLEKHG6, PLIN2, PLIN4, PLK5, PLSCR3, PLTP, PLXND1, PNCK, PNMA5, PNMA6E, PNPLA1, PNPLA2, PNPLA4, POLD4, PON3, POTEB3, POTEE, POTEF,
POTEI, PPL, PPP1R15B, PRIMA1, PRKCD, PROCR, PROM2, PRRG4, PRRX2, PSAPL1, PSCA, PSG8, PSMA8, PSMB8, PSORS1C2, PTH2R, PTN, PTPRH, PXDC1, PXYLP1, PYGL, RAB34, RAB39A, RAB3B, RAC2,
RAET1G, RAET1L, RAMP2, RAP1GAP2, RAP2B, RAPGEFL1, RASA3, RASAL1, RASGEF1A, RASGEF1B, RASL12, RBM38, RBP3, RBP4, REEP6, RETNLB, REXO2, RFLNB, RFPL4B, RFX8, RGCC, RGL3, RGS11, RHOD, RHOF,
RIN1, RIPK2, RIPK3, RNF149, RNF207, RTP4, S100A11, S100A12, S100A8, S100P, SACK1A, SACK1F, SAGE1, SAMD4A, SCARA5, SCEL, SCG2, SCN4A, SCN4B, SDHAF3, SDR42E1, SECTM1, SELENOM, SEMA3A, SEMA3B,
SEMA3G, SEMA5B, SEMA7A, SEPTIN5, SERPINF2, SH2B2, SH2D7, SH3PXD2A, SH3TC1, SHISAL1, SHOC1, SIGMAR1, SLC12A4, SLC13A3, SLC16A4, SLC22A15, SLC22A31, SLC25A31, SLC26A5, SLC27A6, SLC28A1, SLC30A2, SLC38A4, SLC44A4, SLC4A11,
SLC52A1, SLC60A1, SLC6A2, SLC6A3, SLC6A7, SLC6A8, SLC7A8, SLC8A1, SLC8B1, SLFN11, SLPI, SMARCA1, SMC1B, SMIM22, SMIM23, SMIM5, SMOC1, SMPD3, SMPDL3A, SNCAIP, SNCG, SOD3, SOX30, SOX9, SPAG4,
SPARC, SPART, SPATA18, SPATA2, SPATA3, SPATA31C2, SPATS2L, SPINK5, SPINK8, SPMIP4, SPOCD1, SPOCK2, SPRED1, SPZ1, SRC, SRMS, SSX1, SSX2, SSX2B, SSX3, SSX4, ST3GAL4, ST6GALNAC1, ST6GALNAC2, ST6GALNAC5,
STAC, STAT2, STAT6, STRIP2, STX11, STX1B, SUSD3, SVOPL, SYNPO, SYNPO2L, SYT8, TAC3, TACSTD2, TAF11L12, TAGLN, TBC1D3L, TBC1D8, TCEAL8, TCF7, TCHHL1, TCIM, TDRD12, TDRD6, TDRD9, TENM1,
TES, TFAP2B, TFCP2, TGIF1, TGM1, THBS3, THEMIS2, TIGAR, TIMP2, TINAGL1, TINCR, TIPE3, TIRAP, TLCD2, TM4SF18, TMBIM1, TMEM139, TMIGD2, TMPRSS4, TMPRSS7, TNFAIP2, TNFRSF10C, TNFRSF14, TNFRSF1B, TNXB,
TOMT, TP53INP1, TPTE, TRAF3IP3, TRDN, TREM1, TRHR, TRIM21, TRIM22, TRIM29, TRIM31, TRIM38, TRIM47, TRIM6-TRIM34, TRIM9, TRIOBP, TRPM2, TRPV3, TSPYL6, TTC21A, TTYH2, TUBA4B, UBA7, UBE2QL1, UCHL1,
UCN2, UNC13A, UNC5B, UPK1B, UPK3A, UPK3B, UPP1, USP2, VCX, VCX3A, VGF, VGLL1, VSIR, VWA1, VWA2, VWA5A, WHRN, WNT3A, WNT4, WNT5A, WSB1, WTIP, XAF1, XAGE1A, XAGE2,
XAGE3, XCL1, XKR9, ZFP3, ZFP36L1, ZFP37, ZFP57, ZFYVE19, ZFYVE21, ZMAT3, ZMYND15, ZNF300, ZNF513, ZNF541

Down-regulated or lower (556):
ABCB7, ABCC5, ACAA2, ACBD7, ACP6, ACSL4, ACSS3, ADAM19, ADAM22, ADAMTS9, ADGRL2, ADGRV1, ADSL, AFAP1, AFMID, AGA, AGMAT, AGPAT1, AKAP1, ALDH1B1, ALDH7A1, ALDH9A1, ALG9, ALOX15, ANKRD34A,
ANXA6, AP2S1, APCDD1, APIP, ARAP1, ARHGAP42, ARHGEF26, ARL4D, ARMCX3, ARSD, ASB9, ASDURF, ASF1B, ASMTL, ASNS, ATG10, ATP5MC3, ATP7B, B3GALT6, B3GALT9, B4GALNT1, B4GALT3, BAHCC1, BEX3, BFSP1,
BHLHE41, BIRC5, BLNK, BLVRA, BPHL, BTN2A2, C14orf132, C14orf93, C2CD4C, C2orf78, C2orf81, C8orf33, C9orf152, CA8, CAB39L, CABCOCO1, CADM1, CALD1, CALHM4, CALM1, CALM3, CAPNS1, CAV1, CBX1, CBX2,
CBX6, CCDC170, CCL2, CCNB2, CCT2, CCT3, CD320, CD8A, CDC20, CDC25A, CDC25B, CDC45, CDC6, CDCA7L, CDKN1B, CDKN2C, CDON, CENPH, CENPO, CEP15, CERS2, CFAP36, CFL2, CHAC2, CHCHD4,
CHEK1, CHN1, CISD2, CLCN4, CLEC3A, CLIP4, CLYBL, CNIH4, COL2A1, COXFA4L2, CPE, CPM, CPXM1, CPXM2, CREB3L4, CRISPLD1, CRLF1, CSTF2T, CTNNA3, CTTNBP2, CUEDC2, CUL4B, CUTC, CYP27A1, CYP2J2,
DAB2IP, DCLRE1A, DCTD, DDC, DEGS1, DET1, DHPS, DHTKD1, DISC1, DISP1, DNAH7, DNAJC18, DNAJC22, DOCK2, DOK1, DPH3, DPYSL5, DRC8, DSCC1, DSTN, DTD1, DTYMK, DUSP12, DUSP13A, DYNC1LI1,
ECI2, EDIL3, EEF1A2, EEF1AKMT2, EIF2AK4, ELP6, EMILIN1, EPDR1, ERG, ETFB, EVA1A, EXTL2, EYA4, FAHD2A, FAM149A, FAM53C, FANCD2, FARSB, FASTKD1, FAXC, FBP1, FBXO27, FGFR1, FIBP, FKBP8,
FLRT2, FOXI3, FOXM1, FOXP1, FRAS1, FUNDC2, FXYD6-FXYD2, FZD2, FZD4, GALK2, GALNT12, GALNT14, GAS1, GCA, GCHFR, GCNT1, GDAP1, GGH, GGPS1, GINS2, GINS3, GINS4, GK, GNAL, GNG7,
GNPAT, GP1BA, GPN3, GPR155, GPR161, GPR176, GPRASP2, GPRIN3, GPX8, GREB1, GRID2, GTF2H4, GTPBP6, GTSE1, GYG2, HAPLN1, HMGN4, HOGA1, HOPX, HOXC5, HPRT1, HRNR, HSD17B6, HTR2A, HUNK,
ICA1L, IFIH1, IFT22, IFT27, IGSF9B, ILF2, IMPA2, ING5, IRX3, IRX5, ISCA2, ISLR, ITGAE, JADE1, JPH1, KATNAL1, KATNB1, KCNH8, KCNMB1, KCNMB4, KCNN2, KLHDC3, KLHL23, LDHB, LIFR,
LMNB1, LNP1, LOXL3, LPIN1, LRIG1, LRR1, LRRTM3, LTBP1, MAD2L1, MAF1, MAGED2, MAPK4, MARCKS, MAST2, MATN2, MCM7, MECOM, MEPCE, MEST, METTL15, MIS12, MKKS, MLLT11, MLST8, MMEL1,
MMP16, MORN4, MPC1, MPC2, MPP2, MPPE1, MRFAP1, MRO, MRPL13, MRPL30, MSRA, MT1F, MT1X, MT2A, MTHFD2, MTHFSD, MUSK, MYADML2, NAGA, NCAPD3, NCAPH, NCDN, NCS1, NEK5, NELFCD,
NELL2, NEMP2, NEU3, NEXMIF, NFU1, NGRN, NHSL2, NIPSNAP2, NIPSNAP3A, NME7, NMT2, NPNT, NPRL3, NQO2, NR1I3, NREP, NRSN2, NVL, NXPH1, NXPH4, OARD1, OAT, OAZ2, OLFM1, ONECUT1,
ONECUT2, OOSP1, OSBPL6, P3H1, PAAF1, PALM, PARD3B, PARL, PARP1, PARP8, PARPBP, PATZ1, PAX5, PBK, PCCB, PCDH10, PCDH7, PCDHA6, PCDHB3, PCDHB8, PCDHGA1, PCGF6, PDE10A, PDZD2, PEX10,
PFKM, PFN2, PGM5, PGR, PHB1, PHF21A, PHF21B, PHGDH, PHLDB1, PI15, PIMREG, PIP4P2, PKN1, PLCB4, PLCD4, PLCG1, PLGRKT, PLOD3, PLXNC1, PNPO, PODXL, POGLUT2, POLA2, POLR3GL, POMGNT1,
PPA1, PPIL1, PPM1E, PPP1R3F, PPP5C, PRADC1, PRC1, PRDM16, PRDX3, PRDX4, PRIM2, PRIMPOL, PRKAA2, PRMT5, PRNP, PRORP, PSMB5, PTBP1, PTPRT, PXDN, QDPR, RAB9B, RAD18, RAD51C, RAI14,
RCHY1, REXO5, RFC2, RGS3, RHOBTB1, RHOBTB2, RIC8B, RIMS3, RNF14, RPL7L1, RTL8B, RUNX1T1, RUSC1, RUVBL1, RWDD2B, SAP30, SARDH, SATB1, SBK1, SDC2, SDHAF4, SEC14L1, SEMA3E, SEMA4A, SEMA4F,
SEMA4G, SEPHS1, SESN3, SETSIP, SFXN2, SHCBP1, SHMT2, SHROOM4, SIPA1L1, SKIC8, SKIDA1, SLC16A10, SLC16A7, SLC18B1, SLC25A11, SLC25A15, SLC25A21, SLC25A4, SLC35B1, SLC35B4, SLC39A10, SLF1, SMARCAL1, SMARCD1, SMPDL3B,
SORD, SOX6, SP8, SPDEF, SPHK2, SRR, SRRM5, SSPN, SSX7, STARD13, STARD3NL, STARD8, STRA6, STX2, STYXL2, SUOX, SUV39H1, SYCE2, SYNE1, SYNGR2, TADA3, TBATA, TBX3, TCEAL1, TCP1,
TCTN1, TEAD2, TENT5A, TERT, TGFB3, THNSL1, THTPA, TIMCC, TIMELESS, TIRAP, TK1, TM4SF4, TMCO4, TMED1, TMEM106A, TMEM135, TMEM147, TMEM237, TNIK, TNNT1, TNS2, TP53, TPO, TRAPPC4, TRIM6-TRIM34,
TRIM68, TRPC5OS, TSPAN13, TTC33, TTC39A, TUBA1B, TUBB, TXNRD1, TYRO3, TYW2, UBE2M, UBL7, UFSP2, UGT3A2, UGT8, UNC5CL, USP11, VAT1L, VBP1, VDAC3, VGLL3, WASHC3, WDR31, WLS, WNT11,
WWOX, XRCC6, XTBD1, YBX2, ZBED3, ZBTB12, ZBTB18, ZBTB45, ZBTB7C, ZC3HC1, ZCCHC24, ZFP41, ZNF250, ZNF266, ZNF285, ZNF30, ZNF329, ZNF354C, ZNF425, ZNF467, ZNF497, ZNF544, ZNF565, ZNF584, ZNF608,
ZNF618, ZNF620, ZNF670, ZNF8, ZWILCH, ZWINT

Gene set: GSE216988,GSE216989 0 V 1 DECITABINE HUMAN
Study: GSE216988, GSE216989
